pancuronium bromide-2909
Homo sapiens, Enrichr library Old CMAP

Set type: genes differentially expressed after treatment with a drug or compound
Resource: http://www.broadinstitute.org/cmap/

Up-regulated or higher (100):
- A4GALT (alpha 1,4-galactosyltransferase (P1PK blood group))
- ACTN2 (actinin alpha 2)
- ACVR1B (activin A receptor type 1B)
- ADAM22 (ADAM metallopeptidase domain 22)
- AMPD3 (adenosine monophosphate deaminase 3)
- APBB2 (amyloid beta precursor protein binding family B member 2)
- ATG10 (autophagy related 10)
- ATP6V0A2 (ATPase H+ transporting V0 subunit a2)
- B9D1 (B9 domain containing 1)
- BLZF1 (basic leucine zipper nuclear factor 1)
- C11orf16 (chromosome 11 open reading frame 16)
- CA8 (carbonic anhydrase 8 (inactive))
- CAB39L (calcium binding protein 39 like)
- CDC14A (cell division cycle 14A)
- CDC42BPA (CDC42 binding protein kinase alpha)
- CDH8 (cadherin 8)
- CEP41 (centrosomal protein 41)
- CES3 (carboxylesterase 3)
- CLCF1 (cardiotrophin like cytokine factor 1)
- CNIH3 (cornichon family AMPA receptor auxiliary protein 3)
- COL1A2 (collagen type I alpha 2 chain)
- CRISPLD2 (cysteine rich secretory protein LCCL domain containing 2)
- CSRP2 (cysteine and glycine rich protein 2)
- CTNNA1 (catenin alpha 1)
- CUL7 (cullin 7)
- CXADR (CXADR cell adhesion molecule)
- CXCR3 (C-X-C motif chemokine receptor 3)
- DCAKD (dephospho-CoA kinase domain containing)
- DCLK2 (doublecortin like kinase 2)
- DDR1-DT (DDR1 divergent transcript)
- DNAJC6 (DnaJ heat shock protein family (Hsp40) member C6)
- DOCK6 (dedicator of cytokinesis 6)
- DOK5 (docking protein 5)
- EFNB3 (ephrin B3)
- EGOT (eosinophil granule ontogeny transcript)
- EMID1 (EMI domain containing 1)
- EPN2 (epsin 2)
- ESR2 (estrogen receptor 2)
- FADS3 (fatty acid desaturase 3)
- FN1 (fibronectin 1)
- GFPT2 (glutamine--fructose-6-phosphate transaminase 2)
- GGA1 (golgi associated, gamma adaptin ear containing, ARF binding protein 1)
- GNG4 (G protein subunit gamma 4)
- GPRIN2 (G protein regulated inducer of neurite outgrowth 2)
- GRAMD2B (GRAM domain containing 2B)
- GSDMB (gasdermin B)
- H1-3 (H1.3 linker histone, cluster member)
- HLA-DRA (major histocompatibility complex, class II, DR alpha)
- HSD17B8 (hydroxysteroid 17-beta dehydrogenase 8)
- IDH3G (isocitrate dehydrogenase (NAD(+)) 3 non-catalytic subunit gamma)
- IFNA14 (interferon alpha 14)
- IL27RA (interleukin 27 receptor subunit alpha)
- ISG20L2 (interferon stimulated exonuclease gene 20 like 2)
- KHSRP (KH-type splicing regulatory protein)
- LATS1 (large tumor suppressor kinase 1)
- LGALS4 (galectin 4)
- LRRC41 (leucine rich repeat containing 41)
- LTBP1 (latent transforming growth factor beta binding protein 1)
- MLXIP (MLX interacting protein)
- MZB1 (marginal zone B and B1 cell specific protein)
- NLRP1 (NLR family pyrin domain containing 1)
- NUPR1 (nuclear protein 1, transcriptional regulator)
- OTUB1 (OTU deubiquitinase, ubiquitin aldehyde binding 1)
- PARVB (parvin beta)
- PHOX2A (paired like homeobox 2A)
- PICK1 (protein interacting with PRKCA 1)
- PKD2L1 (polycystin 2 like 1, transient receptor potential cation channel)
- PLSCR3 (phospholipid scramblase 3)
- PML (PML nuclear body scaffold)
- POFUT1 (protein O-fucosyltransferase 1)
- PVR (PVR cell adhesion molecule)
- RO60 (Ro60, Y RNA binding protein)
- RPL10L (ribosomal protein L10 like)
- RPS6KA4 (ribosomal protein S6 kinase A4)
- RRBP1 (ribosome binding protein 1)
- RUFY3 (RUN and FYVE domain containing 3)
- SCN10A (sodium voltage-gated channel alpha subunit 10)
- SEL1L (SEL1L adaptor subunit of SYVN1 ubiquitin ligase)
- SELPLG (selectin P ligand)
- SH2D4A (SH2 domain containing 4A)
- SLC11A1 (solute carrier family 11 member 1)
- SLC18A2 (solute carrier family 18 member A2)
- SLC5A1 (solute carrier family 5 member 1)
- SMAD3 (SMAD family member 3)
- SMURF1 (SMAD specific E3 ubiquitin protein ligase 1)
- SSH3 (slingshot protein phosphatase 3)
- TAGLN3 (transgelin 3)
- TFR2 (transferrin receptor 2)
- TGFB1 (transforming growth factor beta 1)
- TIMP2 (TIMP metallopeptidase inhibitor 2)
- TJAP1 (tight junction associated protein 1)
- TNS2 (tensin 2)
- TRIM15 (tripartite motif containing 15)
- TRIM58 (tripartite motif containing 58)
- TUBA4B (tubulin alpha 4b)
- VDR (vitamin D receptor)
- XPNPEP1 (X-prolyl aminopeptidase 1)
- ZBTB1 (zinc finger and BTB domain containing 1)
- ZC3H7B (zinc finger CCCH-type containing 7B)
- ZFTRAF1 (zinc finger TRAF-type and ring finger containing 1)

Down-regulated or lower (100):
- ACVR1 (activin A receptor type 1)
- AGPAT3 (1-acylglycerol-3-phosphate O-acyltransferase 3)
- AP1B1 (adaptor related protein complex 1 subunit beta 1)
- APBB3 (amyloid beta precursor protein binding family B member 3)
- APOBR (apolipoprotein B receptor)
- ARHGEF1 (Rho guanine nucleotide exchange factor 1)
- ARL15 (ARF like GTPase 15)
- ASB13 (ankyrin repeat and SOCS box containing 13)
- BAP1 (BRCA1 associated deubiquitinase 1)
- C5 (complement C5)
- CD82 (CD82 molecule)
- CHRNA10 (cholinergic receptor nicotinic alpha 10 subunit)
- CHRNB1 (cholinergic receptor nicotinic beta 1 subunit)
- CLCN6 (Cl-/H+ antiporter 6)
- CPTP (ceramide-1-phosphate transfer protein)
- CRADD (CARD and death domain containing adaptor protein)
- CYSLTR1 (cysteinyl leukotriene receptor 1)
- DDX43 (DEAD-box helicase 43)
- DGKG (diacylglycerol kinase gamma)
- DNAJB2 (DnaJ heat shock protein family (Hsp40) member B2)
- EIF2AK2 (eukaryotic translation initiation factor 2 alpha kinase 2)
- EOGT (EGF domain specific O-linked N-acetylglucosamine transferase)
- EPHX1 (epoxide hydrolase 1)
- F8 (coagulation factor VIII)
- FBXL6 (F-box and leucine rich repeat protein 6)
- FGF9 (fibroblast growth factor 9)
- FKBP14 (FKBP prolyl isomerase 14)
- FLJ00049
- FPGS (folylpolyglutamate synthase)
- FYCO1 (FYVE and coiled-coil domain autophagy adaptor 1)
- GAMT (guanidinoacetate N-methyltransferase)
- GRAMD1B (GRAM domain containing 1B)
- HIVEP3 (HIVEP zinc finger 3)
- ID3 (inhibitor of DNA binding 3)
- IGFLR1 (IGF like family receptor 1)
- INF2 (inverted formin 2)
- KANSL1L (KAT8 regulatory NSL complex subunit 1 like)
- KPNA5 (karyopherin subunit alpha 5)
- LAGE3 (L antigen family member 3)
- LIN7B (lin-7 cell polarity scaffold B)
- LINS1 (lines homolog 1)
- LPAR6 (lysophosphatidic acid receptor 6)
- MAPKBP1 (mitogen-activated protein kinase binding protein 1)
- MTNAP1 (mitochondrial nucleoid associated protein 1)
- MXD3 (MAX dimerization protein 3)
- NABP2 (nucleic acid binding protein 2)
- NHERF1 (NHERF family PDZ scaffold protein 1)
- NOL12 (nucleolar protein 12)
- P2RY6 (pyrimidinergic receptor P2Y6)
- PARP12 (poly(ADP-ribose) polymerase family member 12)
- PEX26 (peroxisomal biogenesis factor 26)
- PLPPR3 (phospholipid phosphatase related 3)
- POLM (DNA polymerase mu)
- PPM1E (protein phosphatase, Mg2+/Mn2+ dependent 1E)
- PRKAB2 (protein kinase AMP-activated non-catalytic subunit beta 2)
- PRRG4 (proline rich and Gla domain 4)
- RASSF1 (Ras association domain family member 1)
- RELB (RELB proto-oncogene, NF-kB subunit)
- RHBDF2 (rhomboid 5 homolog 2)
- RNF126P1 (ring finger protein 126 pseudogene 1)
- RNF2 (ring finger protein 2)
- RPAP1 (RNA polymerase II associated protein 1)
- RPL13P5 (ribosomal protein L13 pseudogene 5)
- RPL23AP7 (ribosomal protein L23a pseudogene 7)
- SCAI (suppressor of cancer cell invasion)
- SCML2 (Scm polycomb group protein like 2)
- SEMA3G (semaphorin 3G)
- SERGEF (secretion regulating guanine nucleotide exchange factor)
- SKI (SKI proto-oncogene)
- SLC25A15 (solute carrier family 25 member 15)
- SLC38A10 (solute carrier family 38 member 10)
- SNHG20 (small nucleolar RNA host gene 20)
- SP1 (Sp1 transcription factor)
- SPRYD7 (SPRY domain containing 7)
- ST8SIA5 (ST8 alpha-N-acetyl-neuraminide alpha-2,8-sialyltransferase 5)
- STEAP3 (STEAP3 metalloreductase)
- STX1A (syntaxin 1A)
- SYCP2 (synaptonemal complex protein 2)
- TAS2R10 (taste 2 receptor member 10)
- TBC1D17 (TBC1 domain family member 17)
- TCN1 (transcobalamin 1)
- TESK1 (testis associated actin remodelling kinase 1)
- TFAP4 (transcription factor AP-4)
- THAP10 (THAP domain containing 10)
- THBS3 (thrombospondin 3)
- THEM6 (thioesterase superfamily member 6)
- TMBIM1 (transmembrane BAX inhibitor motif containing 1)
- TMEM184C (transmembrane protein 184C)
- TPRA1 (transmembrane protein adipocyte associated 1)
- TPT1P8 (TPT1 pseudogene 8)
- TRIM25 (tripartite motif containing 25)
- TRPV1 (transient receptor potential cation channel subfamily V member 1)
- UBE2O (ubiquitin conjugating enzyme E2 O)
- URM1 (ubiquitin related modifier 1)
- USP19 (ubiquitin specific peptidase 19)
- ZCWPW1 (zinc finger CW-type and PWWP domain containing 1)
- ZNF10 (zinc finger protein 10)
- ZNF215 (zinc finger protein 215)
- ZNF329 (zinc finger protein 329)
- ZNF426 (zinc finger protein 426)
